Organism: Homo sapiens
Source: Enrichr library LINCS L1000 Chem Pert Consensus Sigs
Set type: genes differentially expressed after treatment with a drug or compound
Resource: https://maayanlab.cloud/sigcom-lincs/#/Download

Up-regulated or higher (243):
COL5A1 GABRP LHFPL6 TBX3 CX3CL1 TCEAL9 TMEM165 PLOD2 RAMP3 IGFBP5 PRPS1 GSTA1 AXL AKR1C3 CXCL13 GALC ALDH1A2 CD40 CNN3 ALDH1A3 MSH2 EMX2 AKAP12 CSGALNACT1 SRC
NXN AKR7A2 CCN1 ZFPM2 GPI CCL19 ZNF512B SERPINE2 CD200 NMU PRSS21 DDAH1 CCDC86 ADAM12 MAGEA6 DNAJA3 PLAU NR2F1 PGF COL6A3 GNG11 ICAM2 SMARCA1 SERPINI1 NID1
SLC25A1 CENPX GBP1 MEIS2 MSMB MLF1 PDZRN3 MAGEA12 IDO1 LDB2 KRT19 BICC1 ADM AP2M1 VOPP1 CD38 DUOX2 ROBO1 SPOCK1 FGFR2 DRC9 HPRT1 TGFA STC2 NBEA
ENPP2 ID3 CDC42EP3 LRIF1 ID1 DIPK1A CDKN2C TBC1D9 NEK2 PLPP1 PPOX RHOBTB3 ADD3 FERMT2 ANPEP NAXD KCNJ16 FKBP14 COG7 MMP7 LMO4 NUPR1 EIF5A TNFRSF11B SOCS1
CPE TRIB2 SEMA3C EGLN3 AKR7A3 TCF4 FAM13A DGKZ RANBP1 HNMT MAGEA3 TFPI2 GREM1 SSX1 TNFAIP2 PRSS12 PLVAP PRKACB PRAME PLD3 ALCAM CAV2 ADCY3 MAL G6PD
EPHA3 IRF1 EDNRA KRT17 ADI1 TMEM14A NREP MDFIC VCAM1 CHST2 STC1 NDFIP1 NID2 AKR1C1 ARNT2 NBL1 NR3C1 IFT57 MFAP1 OLFM4 TGFB1 HLTF SFRP1 BASP1 CXCL10
DAP EHBP1L1 CCR7 GNAI1 TGFBI ADAMTS1 ARG2 EPHX2 TGM2 HLA-DQB1 DCXR SOX9 SKAP2 GJA1 OGFOD3 ATXN1 FLT1 DHRS3 ODC1 WNT5A IFRD2 ACTL6A ADSL ITGB1BP1 AKR1B1
TSC22D1 LGALS1 NEFH NLRP2 PRMT1 ALDH1A1 CCNF SPAG16 DPYSL3 GNA11 OGFRL1 FABP6 KRT7 CDC42EP4 SORD PFKP PDLIM4 COL15A1 HSPA4 ACP5 KYNU IARS2 USP46 PMP22 PLA2G4A
DEPP1 MAGEA1 PSCA PIGB LOXL2 CXCL9 TM4SF1 KIF14 MAGEB2 CHMP6 PITPNC1 GATA2 LYZ PHACTR2 ZEB1 CCNG2 RGS13 RASIP1 PNMA1 GGT1 SLC39A14 TBCCD1 FSTL1 MET PGAM1
DIXDC1 FBXL12 PHB2 PLPP3 PTGER4 ABCC1 ADAMTS5 ESPL1 P3H2 DKK1 BIRC3 IDH2 TMEM158 EFHD2 JCHAIN LGALS2 COPS7A CCL17

Down-regulated or lower (247):
A2M, AAMDC, ABCA1, ABCB1, ABCG1, ABHD6, ADAT1, ADGRG2, ADH1B, ADORA3, AGTR1, AHNAK2, AHSG, AIF1, ALOX5AP, AMACR, ANKRD11, APOA2, APOD, AQP9, AREG, ARG1, ATP1A2, ATP5ME, ATP8B1,
BCHE, BEX1, BPHL, BRD2, C1QB, C2CD5, C3, C3AR1, C5AR1, C9, CA12, CALB1, CALML5, CCNB1, CD14, CD163, CD9, CD99, CDH1, CDH17, CDH19, CDKN1A, CDSN, CEACAM7, CELF2,
CFB, CHD7, CHI3L1, CHL1, CLIC5, CNIH4, CP, CXADR, CXCL14, DDX3Y, DEGS1, DHDDS, DSC1, DSG1, DSP, DYNLRB1, E2F2, EGR3, EIF1AY, EIF1B, EIF3H, ELOVL2, EMP1, ERBB3, EREG,
ESR1, F12, F13A1, F2RL1, F9, FABP1, FAM107A, FAM110B, FAR2, FCGBP, FCGR2A, FERMT1, FGL1, FLG, FPR1, GAB2, GAP43, GLUL, GNA13, GNAS, GPM6A, GPM6B, GPR143, GRIA2, HAL,
HAMP, HMGB3, HMOX1, HNRNPA3, HOPX, HOXB6, HP, HSD17B11, IFI27, IFI44L, IFIT2, IFITM1, IRS2, IRX5, ISG15, ITGAM, JAG1, JMJD6, KDM5D, KHDRBS3, KLF6, KRT1, KRT2, KRT20, LAPTM5,
LBP, LCE2B, LGALS3, LGALS4, LIN7A, LMO3, LRRFIP1, LTBP1, LYPLA1, MAP1LC3B, MBP, MCL1, MERTK, METRN, MFGE8, MS4A4A, MUC5B, MX1, NAMPT, NCAN, NDUFB1, NFASC, NFATC3, NMNAT2, NOX1,
NPIPB3, NSG1, NVL, OAS1, OAS2, OAS3, OLFML3, OPHN1, PCNA, PECR, PERP, PHYH, PLA2G2A, PLP1, PMP2, PNMA2, PODXL, POSTN, PPBP, PPIG, PRNP, PTPRZ1, PYCARD, RBM34, RBPJ,
REEP1, RNASE1, RPL36AL, RPS27L, S100A14, S100B, S100P, SAMSN1, SCD5, SCGB2A2, SCRG1, SEC62, SELENOP, SEMA6A, SERINC5, SERPINA3, SERPINB1, SFN, SLC12A2, SLC19A2, SLC26A2, SLC2A3, SLC30A1, SLC67A1, SLC7A5,
SLCO2B1, SLPI, SNCA, SORBS1, SOX10, SPATA2L, SPINK1, SPINK5, SPON1, SPRR1B, SRSF5, ST3GAL6, STAB1, STK26, SV2C, SYBU, TBCA, TDO2, TF, TGFBR2, THBD, THBS2, THOC7, TIMP4, TKT,
TLR4, TMEM176A, TMEM176B, TPD52, TRAF5, TRAPPC3, TREM1, TTR, TUBB2A, TUBB2B, TXNIP, UQCRH, USP7, USP9Y, VSIG4, WASHC4, ZBTB16, ZBTB20, ZDHHC11, ZMYND8, ZNF586, ZNF91

Gene set: Torcitabine
